# Balsalazide (sodium hydrate)_SK-MEL-2

Organism: Homo sapiens
Source: Harmonizome dataset Tahoe Therapeutics Tahoe 100M Perturbation Atlas
Set type: drug perturbation
Association: gene-drug perturbation associations by differential expression of gene following drug perturbation
Measurement: gene expression by RNA-seq

Balsalazide (sodium hydrate) perturbation in SK-MEL-2 cell line (Tahoe Therapeutics)

Increased expression (100):
- FN1 (fibronectin 1)
- SERPINA3 (serpin family A member 3)
- NRG3 (neuregulin 3)
- FNDC3B (fibronectin type III domain containing 3B)
- NLGN1 (neuroligin 1)
- IGFBP3 (insulin like growth factor binding protein 3)
- CHST11 (carbohydrate sulfotransferase 11)
- MSI2 (musashi RNA binding protein 2)
- PPFIBP1 (PPFIB scaffold protein 1)
- BHLHE40 (basic helix-loop-helix family member e40)
- DST (dystonin)
- FHIT (fragile histidine triad diadenosine triphosphatase)
- PHLDA1 (pleckstrin homology like domain family A member 1)
- SPTBN1 (spectrin beta, non-erythrocytic 1)
- LSAMP (limbic system associated membrane protein)
- ANGPTL4 (angiopoietin like 4)
- MAML3 (mastermind like transcriptional coactivator 3)
- DIP2C (DIP2 acetate--CoA ligase C (putative))
- RNF213 (ring finger protein 213)
- RAD51B (RAD51 paralog B)
- SFTPA2 (surfactant protein A2)
- CADM1 (cell adhesion molecule 1)
- BACE2 (beta-secretase 2)
- TMTC2 (transmembrane O-mannosyltransferase targeting cadherins 2)
- INPP5F (inositol polyphosphate-5-phosphatase F)
- EHBP1 (EH domain binding protein 1)
- RHOA (ras homolog family member A)
- ZBTB20 (zinc finger and BTB domain containing 20)
- IL1RAP (interleukin 1 receptor accessory protein)
- IGF2BP2 (insulin like growth factor 2 mRNA binding protein 2)
- GALNT2 (polypeptide N-acetylgalactosaminyltransferase 2)
- MAGI2 (membrane associated guanylate kinase, WW and PDZ domain containing 2)
- IGF1R (insulin like growth factor 1 receptor)
- LPP (LIM domain containing preferred translocation partner in lipoma)
- ASPH (aspartate beta-hydroxylase)
- PARP14 (poly(ADP-ribose) polymerase family member 14)
- ENO1 (enolase 1)
- WWTR1 (WW domain containing transcription regulator 1)
- LDHA (lactate dehydrogenase A)
- VEGFA (vascular endothelial growth factor A)
- TANC2 (tetratricopeptide repeat, ankyrin repeat and coiled-coil containing 2)
- ATP1A4 (ATPase Na+/K+ transporting subunit alpha 4)
- SOX10 (SRY-box transcription factor 10)
- CNIH3 (cornichon family AMPA receptor auxiliary protein 3)
- AGAP1 (ArfGAP with GTPase domain, ankyrin repeat and PH domain 1)
- SLC39A11 (solute carrier family 39 member 11)
- FMNL2 (formin like 2)
- PHF21A (PHD finger protein 21A)
- CD109 (CD109 molecule)
- PDE10A (phosphodiesterase 10A)
- ITPR1 (inositol 1,4,5-trisphosphate receptor type 1)
- SIPA1L1 (signal induced proliferation associated 1 like 1)
- SREBF2 (sterol regulatory element binding transcription factor 2)
- UBASH3B (ubiquitin associated and SH3 domain containing B)
- TANC1 (tetratricopeptide repeat, ankyrin repeat and coiled-coil containing 1)
- LRMDA (leucine rich melanocyte differentiation associated)
- DPP6 (dipeptidyl peptidase like 6)
- AKAP12 (A-kinase anchoring protein 12)
- CTSB (cathepsin B)
- IFI44L (interferon induced protein 44 like)
- SRRM2 (serine/arginine repetitive matrix 2)
- ENO2 (enolase 2)
- PKM (pyruvate kinase M1/2)
- ZMIZ1 (zinc finger MIZ-type containing 1)
- FAM13A (family with sequence similarity 13 member A)
- NRP2 (neuropilin 2)
- IFI16 (interferon gamma inducible protein 16)
- SPARC (secreted protein acidic and cysteine rich)
- PRELID2 (PRELI domain containing 2)
- AKT3 (AKT serine/threonine kinase 3)
- FLNA (filamin A)
- LINGO2 (leucine rich repeat and Ig domain containing 2)
- PRKAR1A (protein kinase cAMP-dependent type I regulatory subunit alpha)
- LEF1 (lymphoid enhancer binding factor 1)
- EGLN1 (egl-9 family hypoxia inducible factor 1)
- YWHAG (tyrosine 3-monooxygenase/tryptophan 5-monooxygenase activation protein gamma)
- TBL1XR1 (TBL1X/Y related 1)
- HDAC4 (histone deacetylase 4)
- ATP2B4 (ATPase plasma membrane Ca2+ transporting 4)
- MEF2A (myocyte enhancer factor 2A)
- DENND1A (DENN domain containing 1A)
- SVIL (supervillin)
- TNNC1 (troponin C1, slow skeletal and cardiac type)
- MDGA2 (MAM domain containing glycosylphosphatidylinositol anchor 2)
- AUTS2 (activator of transcription and developmental regulator AUTS2)
- PITPNC1 (phosphatidylinositol transfer protein cytoplasmic 1)
- EIF2AK2 (eukaryotic translation initiation factor 2 alpha kinase 2)
- WARS1 (tryptophanyl-tRNA synthetase 1)
- PFKFB4 (6-phosphofructo-2-kinase/fructose-2,6-biphosphatase 4)
- AHNAK (AHNAK nucleoprotein)
- CFAP20DC (CFAP20 domain containing)
- CUX1 (cut like homeobox 1)
- AHNAK2 (AHNAK nucleoprotein 2)
- TPM4 (tropomyosin 4)
- FRMD4A (FERM domain containing 4A)
- PTPRM (protein tyrosine phosphatase receptor type M)
- CNKSR3 (CNKSR family member 3)
- HLA-A (major histocompatibility complex, class I, A)
- RIGI (RNA sensor RIG-I)
- KDM5B (lysine demethylase 5B)

Decreased expression (100):
HSPA5 FMN1 GAPDH MT2A TXNRD1 ANKRD1 CXCL8 HSP90B1 SERPINE2 VIM GOLGA4 CD44 EIF1 SQSTM1 SPAG9 NEDD4L NPM1 NAP1L1 HNRNPA2B1 RASAL2 ABL2 CENPF ICAM1 RPS3 EXT1
TSC22D2 ARL6IP1 IL1RAPL1 NAV2 CALM2 CCND1 TFPI2 RPS12 HSP90AA1 ERBIN ACTG1 DDX5 RPL32 RTN4 GARS1 RPL11 RPLP1 RPS23 RPS6 TAX1BP1 NDRG1 SMC4 RPLP2 RPL12 ATP13A3
ADAM17 RBM25 TPT1 RPS2 RPS13 PLOD2 ST13 CENPE ASPM RPL38 EPG5 RUNX1 OXSR1 RPL34 RPS24 TOP2A RABGEF1 EMP1 FILIP1 PCNX4 ELL2 MAPK8 ITGB1 ANKRD28 TUSC3
RPL9 RPS21 GBE1 RPS8 MTPN RPL37A TAF1D EIF3A RPL23 MAP4 TM4SF1 LRRFIP2 FRMD5 KIF4A PSME4 RPL35A KIF5B NOP58 UPP1 TEX10 CEP128 ZC3H15 ZFAND3 TRIO UACA
